Organism: Mus musculus
Source: Enrichr library RNAseq Automatic GEO Signatures Mouse
Set type: genes differentially expressed between conditions of a GEO RNA-seq study

Up-regulated or higher (250):
9030619P08Rik, AA986860, Aadac, Aamdc, Abcc4, Acaa1b, Acacb, Acsm3, Acy1, Acy3, Adar, Adh4, Adora1, Afm, Ak4, Akr1c19, Alas2, Aldh1b1, Aldh5a1, Ambp, Apoc2, Apom, Aqp4, Ar, Arhgef3,
Asb2, Asgr2, Asph, Atp1b1, AW011738, Bdh1, Bdh2, Bex4, Bmi1, Bst2, C8b, Ca8, Cacfd1, Ccl9, Ccng1, Cdhr2, Cenpw, Ces1g, Ces2a, Ces2e, Chad, Cndp1, Col12a1, Cpm, Cryl1,
Ctnnbip1, Cwf19l1, Cyp2a12, Cyp2a22, Cyp2c55, Cyp2c68, Cyp2d40, Cyp3a13, Cyp4a31, Cyp8b1, Ddx60, Degs1l, Dhx58, Dock3, Dpy19l3, Dpy30, E2f1, E2f2, Ebpl, Eda2r, Eif4e2, Elovl2, Elovl6, Emc9, Eml6,
Enpep, Etnppl, Fabp1, Fabp2, Fam107b, Fdx1, Fdxr, Fkbp11, Fn3krp, Foxo1, Foxq1, G0s2, Gaa, Gabrb3, Gas1, Gcat, Gcnt4, Gm2602, Gpx4, Gsta1, Gsta2, Gsta4, Gstm2, Gstm4, Gstt1,
Gstt2, Gtf2a2, Gtf3a, Gtpbp4, Gzf1, H2-T24, H2bc23, Hao2, Hapln1, Hat1, Hbb-bs, Hccs, Hcn3, Hdac11, Hsd17b6, Hspbap1, Hycc1, Ifi27l2a, Ifi44, Ifih1, Ifit1, Ifit1bl1, Ifit3, Ifit3b, Igf2,
Igf2bp3, Igfbp2, Ihh, Inmt, Irf7, Isg15, Itga7, Jazf1, Kcnc3, Kcnk5, Kctd15, Kmo, Leap2, Lgals3bp, Lin7a, Mbl2, Mpzl2, Mrap, Mrnip, Mrpl18, Mrpl23, mt-Nd3, Mup2, Mx1, Mx2,
Ndufaf8, Necab1, Nlrp9b, Nme4, Nodal, Nol3, Nqo1, Nrip2, Nt5dc2, Nucb2, Nucks1, Nudcd2, Nudcd3, Nup62cl, Oas1a, Oas1g, Oasl1, Odc1, Olfm2, Olig1, Onecut1, Orm2, Pclaf, Pcna-ps2, Pcsk5,
Pdcd11, Pdcd4, Pde6c, Pdia6, Pfkfb2, Pir, Pnn, Poln, Pou2af2, Ppp1r42, Pxylp1, Rarres2, Rdh5, Rexo4, Rida, Rigi, Rnf213, Rsad1, Rsph3b, Rtp4, S100g, Saa3, Scd2, Serpina3n, Sesn2,
Sgk2, Shisa5, Siva1, Slbp, Slc18a1, Slc22a7, Slc25a4, Slc26a1, Slc36a1, Slfn4, Srm, St3gal2, Stxbp6, Sult1c2, Tcea3, Tceal5, Tcf24, Tent4a, Tert, Thop1, Thyn1, Timd2, Tmem86b, Tomm5, Tomm7,
Ttr, Ube2l6, Ugp2, Ugt1a5, Ugt3a2, Uhrf1, Upp2, Uqcc1, Usp18, Vkorc1, Vmn1r-ps32, Vnn1, Blm, Vwce, Wdr77, Wfdc3, Wipf3, Xaf1, Rad51, Zcwpw1, Zfp276, Zfp467, Zfp488, Zfp661, Zswim7

Down-regulated or lower (250):
Abca7, Abcc3, Acot11, Adgrg1, Aebp2, Agt, Ahnak2, Aldh3a2, Arhgap22, Arhgap27, Arpc1b, Arrdc2, Asrgl1, Atg16l2, BC023105, BC089597, Bche, Bckdhb, Bcl10, Bicc1, Birc3, Bmal1, Bmyc, Bok, Btnl2,
Ca14, Cacna1b, Calml4, Caln1, Calr3, Card10, Caskin2, Casp1, Casp12, Ccdc120, Ccl2, Ccl5, Ccl8, Cd207, Cd276, Cd3e, Cd44, Cd74, Cd8a, Cd8b1, Cd9, Cdc42ep5, Cdh17, Cdkn2a, Ces2g,
Chil3, Cib3, Ciita, Cldn4, Col17a1, Coq8b, Cpe, Cpne2, Crip2, Csf1, Csf1r, Csf2rb, Csn3, Cstb, Cxcl16, Cxcl9, Cxcr6, Cybb, Cyp17a1, Cyp39a1, Cyp4f14, Cyp4f16, Ddr1, Defb1, Dennd11,
Dmpk, Dmtn, Dram1, Dtnb, Eif4e3, Emp2, Enho, Enpp1, Extl1, F2r, F2rl1, Fam124a, Fcgr4, Flot2, Fos, Fosb, Foxp4, Fst, Gbp10, Gbp2b, Gbp4, Gbp8, Gm7334, Gpd1l, Grn,
Gypc, H2-Aa, H2-Ab1, H2-DMa, H2-DMb1, H2-DMb2, H2-Ea, H2-Eb1, Hamp2, Havcr2, Hip1r, Hr, Icam1, Icosl, Id2, Idh2, Ifi47, Ifngr1, Ifnlr1, Ighg2c, Ighv1-62-1, Igkv12-44, Igkv12-46, Igkv13-84, Igkv4-74,
Igsf8, Inhbc, Irak3, Irf1, Itga3, Junb, Kif5c, Klf10, Klhl13, Krt23, Lad1, Lama5, Lhpp, Lif, Lpp, Lrtm2, Ly6c1, Mapk3, Mas1, Mbd2, Lpcat4, Metrn, Mfge8, Mfsd2a, Ms4a8a,
Mustn1, Myom3, Nfkbib, Npc1l1, Nr4a2, Oat, Obp2a, Olfml3, Orm3, Osbpl10, Osbpl3, Osmr, P4ha2, Pak6, Pde4b, Pde9a, Pdgfra, Pdlim7, Pdxk, Pdzrn3, Perp, Pkdcc, Pla1a, Pla2g7, Plbd2,
Plekhm1, Pllp, Prelid2, Prelp, Prf1, Ptgr1, Ptk2b, Pygb, Rasal1, Rcan2, Reep3, Rel, Relb, Rhbdf2, Rhoc, Rnf39, Rogdi, Rragd, S100a11, Sack1a, Sat1, Secisbp2l, Serinc2, Serpina3f, Serpinb6a,
Serpinb9, Sh3bp4, Shc2, Shtn1, Sik1, Slc11a1, Slc13a3, Slc15a2, Slc1a2, Slc25a24, Smim3, Smpd2, Smpd3, Snta1, Snx33, Socs1, Sowahc, Sox9, Spaca6, Spats2l, Spin1, Spp2, Steap3, Stk39, Stxbp3,
Syn2, Tagap1, Tagln2, Tanc1, Tbc1d24, Tes, Tgm1, Tgtp1, Tgtp2, Tifa, Tmem243, Tmem53, Tmem71, Tmprss2, Tnf, Tox, Treh, Trim2, Tuba8, Ubd, Ube2u, Ucp2, Ust, Vcam1, Zswim4

Set: Homeostatic Arid1A-Dependent Permissive Injury-Associated GSE111501 1
Study: GSE111501
